Gene list: dehydrocholic acid-1940
Species: Homo sapiens
Database: Harmonizome dataset CMAP Signatures of Differentially Expressed Genes for Small Molecules
Set type: small molecule perturbation
Association: gene-small molecule associations by differential expression of gene following small molecule perturbation
Measurement: gene expression by microarray

Increased expression (100):
- ABHD5 (abhydrolase domain containing 5, lysophosphatidic acid acyltransferase)
- ACRV1 (acrosomal vesicle protein 1)
- ALOX5AP (arachidonate 5-lipoxygenase activating protein)
- ANGEL1 (angel homolog 1)
- APOD (apolipoprotein D)
- ARHGEF5 (Rho guanine nucleotide exchange factor 5)
- ATG10 (autophagy related 10)
- ATP6V0A1 (ATPase H+ transporting V0 subunit a1)
- ATXN7L3B (ataxin 7 like 3B)
- B3GALT4 (beta-1,3-galactosyltransferase 4)
- BCL2L14 (BCL2 like 14)
- CA7 (carbonic anhydrase 7)
- CDC42EP1 (CDC42 effector protein 1)
- CLCN7 (Cl-/H+ antiporter 7)
- CLTCL1 (clathrin heavy chain like 1)
- CMKLR2 (chemerin chemokine-like receptor 2)
- COLGALT2 (collagen beta(1-O)galactosyltransferase 2)
- COPS7B (COP9 signalosome subunit 7B)
- CRMP1 (collapsin response mediator protein 1)
- CSTF2T (cleavage stimulation factor subunit 2 tau variant)
- DDX46 (DEAD-box helicase 46)
- DDX52 (DExD-box helicase 52)
- DELE1 (DAP3 binding cell death enhancer 1)
- DENND1C (DENN domain containing 1C)
- DLK2 (delta like non-canonical Notch ligand 2)
- DPF3 (double PHD fingers 3)
- DTNA (dystrobrevin alpha)
- FBLN1 (fibulin 1)
- FMO2 (flavin containing dimethylaniline monoxygenase 2)
- FZD8 (frizzled class receptor 8)
- GHRHR (growth hormone releasing hormone receptor)
- GLE1 (GLE1 RNA export mediator)
- GNAQ (G protein subunit alpha q)
- GPN3 (GPN-loop GTPase 3)
- GPR27 (G protein-coupled receptor 27)
- HERC6 (HECT and RLD domain containing E3 ubiquitin protein ligase family member 6)
- HFE (homeostatic iron regulator)
- HLA-G (major histocompatibility complex, class I, G)
- HMOX2 (heme oxygenase 2)
- HNF1B (HNF1 homeobox B)
- HOXD9 (homeobox D9)
- HTR4 (5-hydroxytryptamine receptor 4)
- IFT81 (intraflagellar transport 81)
- IL1RAPL2 (interleukin 1 receptor accessory protein like 2)
- KCNJ15 (potassium inwardly rectifying channel subfamily J member 15)
- KCTD15 (potassium channel tetramerization domain containing 15)
- KLHL9 (kelch like family member 9)
- LDLRAP1 (low density lipoprotein receptor adaptor protein 1)
- LMF2 (lipase maturation factor 2)
- MAEA (macrophage erythroblast attacher, E3 ubiquitin ligase)
- MAN1C1 (mannosidase alpha class 1C member 1)
- MEF2A (myocyte enhancer factor 2A)
- MFGE8 (milk fat globule EGF and factor V/VIII domain containing)
- MLH3 (mutL homolog 3)
- MNS1 (meiosis specific nuclear structural 1)
- MR1 (major histocompatibility complex, class I-related)
- MSH3 (mutS homolog 3)
- MTG1 (mitochondrial ribosome associated GTPase 1)
- NELL2 (neural EGFL like 2)
- NPTXR (neuronal pentraxin receptor)
- NTHL1 (nth like DNA glycosylase 1)
- NUDT11 (nudix hydrolase 11)
- OGFOD2 (2-oxoglutarate and iron dependent oxygenase domain containing 2)
- OSBPL2 (oxysterol binding protein like 2)
- PARM1 (prostate androgen-regulated mucin-like protein 1)
- PARVA (parvin alpha)
- PDGFD (platelet derived growth factor D)
- PLEKHF1 (pleckstrin homology and FYVE domain containing 1)
- PLLP (plasmolipin)
- POFUT1 (protein O-fucosyltransferase 1)
- POLR2J4 (RNA polymerase II subunit J4 (pseudogene))
- PPBP (pro-platelet basic protein)
- PPP1CB (protein phosphatase 1 catalytic subunit beta)
- PTAFR (platelet activating factor receptor)
- PTGDS (prostaglandin D2 synthase)
- RAPGEF5 (Rap guanine nucleotide exchange factor 5)
- RIOK3 (RIO kinase 3)
- RNF39 (ring finger protein 39)
- RPL23AP32 (ribosomal protein L23a pseudogene 32)
- RRP12 (ribosomal RNA processing 12 homolog)
- S1PR1 (sphingosine-1-phosphate receptor 1)
- SASH3 (SAM and SH3 domain containing 3)
- SFTPB (surfactant protein B)
- SIRT3 (sirtuin 3)
- SKAP1 (src kinase associated phosphoprotein 1)
- SLC11A2 (solute carrier family 11 member 2)
- SLIT1 (slit guidance ligand 1)
- SMG7 (SMG7 nonsense mediated mRNA decay factor)
- SNX11 (sorting nexin 11)
- STARD3 (StAR related lipid transfer domain containing 3)
- TAX1BP1 (Tax1 binding protein 1)
- TBXA2R (thromboxane A2 receptor)
- TCF7L2 (transcription factor 7 like 2)
- TDP1 (tyrosyl-DNA phosphodiesterase 1)
- TMEM132A (transmembrane protein 132A)
- TNFRSF25 (TNF receptor superfamily member 25)
- VIPR2 (vasoactive intestinal peptide receptor 2)
- VPS13D (vacuolar protein sorting 13 homolog D)
- ZHX3 (zinc fingers and homeoboxes 3)
- ZNF609 (zinc finger protein 609)

Decreased expression (99):
- DECR2 (2,4-dienoyl-CoA reductase 2)
- NDE1 (nudE neurodevelopment protein 1)
- FBXW12 (F-box and WD repeat domain containing 12)
- PCNP (PEST proteolytic signal containing nuclear protein)
- LYPD1 (LY6/PLAUR domain containing 1)
- PTX3 (pentraxin 3)
- ERMP1 (endoplasmic reticulum metallopeptidase 1)
- SARS2 (seryl-tRNA synthetase 2, mitochondrial)
- CPOX (coproporphyrinogen oxidase)
- ACD (ACD shelterin complex subunit and telomerase recruitment factor)
- CNKSR1 (connector enhancer of kinase suppressor of Ras 1)
- SOAT1 (sterol O-acyltransferase 1)
- LSM7 (LSM7 homolog, U6 small nuclear RNA and mRNA degradation associated)
- ZFP36 (ZFP36 zinc finger CCCH-type)
- STK25 (serine/threonine kinase 25)
- TERF2 (telomeric repeat binding factor 2)
- STARD13 (StAR related lipid transfer domain containing 13)
- NEDD8 (NEDD8 ubiquitin like modifier)
- CKB (creatine kinase B)
- CDC45 (cell division cycle 45)
- HS3ST3A1 (heparan sulfate-glucosamine 3-sulfotransferase 3A1)
- ZNF394 (zinc finger protein 394)
- ACVR2A (activin A receptor type 2A)
- TRAF6 (TNF receptor associated factor 6)
- RBBP5 (RB binding protein 5, histone lysine methyltransferase complex subunit)
- PSENEN (presenilin enhancer, gamma-secretase subunit)
- STRN4 (striatin 4)
- RABGEF1 (RAB guanine nucleotide exchange factor 1)
- ZHX2 (zinc fingers and homeoboxes 2)
- CISH (cytokine inducible SH2 containing protein)
- JOSD1 (Josephin domain containing 1)
- TRAPPC12 (trafficking protein particle complex subunit 12)
- TOE1 (target of EGR1, exonuclease)
- ABHD3 (abhydrolase domain containing 3, phospholipase)
- H1-0 (H1.0 linker histone)
- MED17 (mediator complex subunit 17)
- UBE2NL (ubiquitin conjugating enzyme E2 N like (gene/pseudogene))
- GCC1 (GRIP and coiled-coil domain containing 1)
- AP1G2 (adaptor related protein complex 1 subunit gamma 2)
- DIP2A (DIP2 acetate--CoA ligase A)
- TMEM115 (transmembrane protein 115)
- MAP1S (microtubule associated protein 1S)
- EVPL (envoplakin)
- GAMT (guanidinoacetate N-methyltransferase)
- PADI1 (peptidyl arginine deiminase 1)
- DKFZP586I1420 (uncharacterized protein DKFZp586I1420)
- ZFHX4 (zinc finger homeobox 4)
- UGGT2 (UDP-glucose glycoprotein glucosyltransferase 2)
- DYRK4 (dual specificity tyrosine phosphorylation regulated kinase 4)
- SP140L (SP140 like nuclear body protein)
- AMOTL2 (angiomotin like 2)
- POTEKP (POTE ankyrin domain family member K, pseudogene)
- KRT34 (keratin 34)
- SLC39A1 (solute carrier family 39 member 1)
- PPM1G (protein phosphatase, Mg2+/Mn2+ dependent 1G)
- NMNAT2 (nicotinamide nucleotide adenylyltransferase 2)
- ZNF623 (zinc finger protein 623)
- TGFB1I1 (transforming growth factor beta 1 induced transcript 1)
- RIC8A (RIC8 guanine nucleotide exchange factor A)
- CEP85 (centrosomal protein 85)
- TAP1 (transporter 1, ATP binding cassette subfamily B member)
- PMM2 (phosphomannomutase 2)
- HEATR3 (HEAT repeat containing 3)
- FADS2 (fatty acid desaturase 2)
- NAA50 (N-alpha-acetyltransferase 50, NatE catalytic subunit)
- BPNT2 (3'(2'), 5'-bisphosphate nucleotidase 2)
- B3GNT1
- PRR11 (proline rich 11)
- TMEM164 (transmembrane protein 164)
- TNFRSF1A (TNF receptor superfamily member 1A)
- OARD1 (O-acyl-ADP-ribose deacylase 1)
- SCML1 (Scm polycomb group protein like 1)
- MUTYH (mutY DNA glycosylase)
- REPIN1 (replication initiator 1)
- NUDT1 (nudix hydrolase 1)
- ACAD8 (acyl-CoA dehydrogenase family member 8)
- ZNF532 (zinc finger protein 532)
- ACTR3B (actin related protein 3B)
- WLS (Wnt ligand secretion mediator)
- TMEM260 (transmembrane protein 260)
- QDPR (quinoid dihydropteridine reductase)
- DMTN (dematin actin binding protein)
- SEZ6L2 (seizure related 6 homolog like 2)
- TEX30 (testis expressed 30)
- THG1L (tRNA-histidine guanylyltransferase 1 like)
- NT5E (5'-nucleotidase ecto)
- HCLS1 (hematopoietic cell-specific Lyn substrate 1)
- KIF23 (kinesin family member 23)
- IRF2BP1 (interferon regulatory factor 2 binding protein 1)
- AOPEP (aminopeptidase O (putative))
- BARD1 (BRCA1 associated RING domain 1)
- TRHDE (thyrotropin releasing hormone degrading enzyme)
- NOD1 (nucleotide binding oligomerization domain containing 1)
- HSPA4L (heat shock protein family A (Hsp70) member 4 like)
- TINF2 (TERF1 interacting nuclear factor 2)
- TOLLIP (toll interacting protein)
- GID4 (GID complex subunit 4 homolog)
- CHST11 (carbohydrate sulfotransferase 11)
- APH1A (aph-1A gamma-secretase subunit)
